# CPC002 PC3 6H-cymarin-10.0

Organism: Homo sapiens
Source: Enrichr library LINCS L1000 Chem Pert
Set type: genes differentially expressed after treatment with a drug or compound
Resource: https://clue.io/

Up-regulated or higher (80):
ELAVL1, HCK, ATP11A, AQP1, NOS2, UBE2C, NALF2, ACAP1, ATXN10, CLDN7, CERS4, PPP2R5B, ANGPTL2, ARID5B, CORIN, ANXA11, AMDHD2, SYK, CHMP1B, ASAP2, ABHD2, DHTKD1, CACNG5, ITGB2, ATP2B1,
CTBP1, PGRMC1, DSG2, WASHC3, CNPY2, ZNF148, DCAF11, DOCK6, BCR, UBQLN2, ATP1A1, GPR107, DUS4L, CD3E, NABP1, APOO, HEMK1, TBC1D1, HNF4G, PPP1CA, HIPK3, CSTF2T, FZD3, DPM2, ATP5F1D,
FUT3, ARHGAP28, GTF2H2B, NOTCH1, APOE, PKP3, CACNG4, RAD50, CARMIL1, CENPS, ZBTB3, CCDC81, GZMA, CHD8, JPT2, EMC7, NOS3, AGO2, MYOZ2, FRY, CRHR2, CEP83, TAF1A, TBXA2R, ADCYAP1,
EHD1, SLC35F6, BATF, ESR1, CA14

Down-regulated or lower (24):
ABCC8, ADCK2, BIN3, BNIP3L, CCHCR1, CCN2, CENPC, CLCN3, DOCK6, DR1, EML3, ERVMER34-1, FAM53B, HFE, IGFBP6, IL6, LPGAT1, MELK, OR2W1, PCM1, PFKL, PTPN21, SPINK2, TMEM109
